# PRDM14 KO MOUSE GSE42580 CREEDSID GENE 1714 DOWN

Organism: Mus musculus (genes given as human orthologs)
Source: ChEA3 benchmark signatures
Content: genes that go down after a single transcription factor is knocked out, knocked down or overexpressed (GEO study)

Genes (219):
AARD, ACBD7, ACCSL, ACSF2, ADH1A, ADPRHL1, ADSS1, ADTRP, AGXT, AK7, ALDH1A3, ALDH3A1, AMPD3, AMPH, ANKRD34B, ANO4, APCS, APOC4, BCL3, BEST1, BIRC7, BST1, BTBD18, C1QTNF6, C8B,
CABP7, CALML4, CAPNS2, CCER1, CCNB1IP1, CCR3, CD163, CD2, CD3D, CD3G, CD52, CDHR1, CELA2A, CHRM3, CILP2, CLIP2, CMBL, COL15A1, CRYBA4, CTRB1, DAZL, DCLK3, DLX6, DNAH12, DNAJC5G,
DNER, DPPA3, DPYS, DSPP, DZANK1, EFHC2, EFHD1, EHHADH, EPHX4, EPX, EVA1A, FABP6, FAM167A, FAM178B, FAM25C, FANCD2OS, FERMT3, FGG, FKBP6, FN3KRP, FRAT1, FRAT2, FXYD2, FXYD6, GAD1,
GALNT14, GFPT2, GIMAP5, GLDC, GPAT2, GPR143, GPR27, GPX2, GPX6, GSC, GSG1L, GSTA2, H1-9P, HES7, HESX1, HORMAD1, HORMAD2, HRNR, HSH2D, HTRA1, IL6, ITPKA, KCNK1, KERA, KIF12,
KLK1, KLK8, KNG1, KRT26, LAMA1, LELP1, LIPC, LIPH, LRRC15, LY6K, MAG, MAL, MIRLET7B, MLANA, MMP3, MMRN2, MOS, MPPED1, MRAS, MSLN, MX2, MYF6, MYH8, NALCN, NEFM,
NEU3, NFAM1, NHERF4, NKX6-3, NMU, NOTUM, NPPB, NXF3, OCLN, OIT3, OLFML2A, OPRD1, OSM, PABPN1L, PADI3, PATL2, PDCL2, PDLIM4, PHGR1, PIM1, PKP1, PLEKHM3, PNMA5, PPFIA4, PPP1R1B,
PRAME, PRM3, PRMT8, PRR30, PZP, RAPSN, RASA4, RGCC, RHBDL3, RND1, RNF17, RPL39L, S100A1, S100A13, S1PR5, SELE, SH3TC2, SLC11A1, SLC1A1, SLC25A31, SLC27A2, SLC38A4, SLC4A5, SLC6A13, SLC7A8,
SMC1B, SMTNL1, SOHLH2, SPRR1B, SRGN, STAG3, STARD8, STRA8, SULT1B1, SULT1E1, SUSD1, TAC1, TCL1A, TECTB, TEK, TESC, THEM6, THPO, TMEM163, TMEM40, TMEM61, TMPRSS15, TNFSF11, TNNI1, TNNI3,
TRAIP, TRIM54, TRPM1, TRPM8, TSPAN15, TTC9B, TTPA, TUNAR, UBTFL1, UCHL1, UCN3, UFSP2, UGGT2, VAX2, VEPH1, VWF, WAS, ZAP70, ZC3H8
